# Ddx54 Dynamics Damage Rna-Seq1 GSE89367 1

Organism: Homo sapiens
Source: Enrichr library RNAseq Automatic GEO Signatures Human
Set type: genes differentially expressed between conditions of a GEO RNA-seq study

Up-regulated or higher (250):
ZNF385B, GPATCH8, BUB1B-PAK6, PRDM10, MTCL2, FRRS1, ZMIZ1, WDR3, SEPTIN11, ZNF354B, KBTBD6, LRRC58, NLN, ARRDC4, OR2A20P, ABCE1, LRIF1, BDP1, TRMT11, XPOT, PSIP1, ATF2, ZNF33A, RBL1, C2CD5,
CEP135, ZNF107, ARFIP1, ANKRD52, ZNF146, CAMSAP1, SLC25A36, AZIN1, PRRC1, PPAT, GPD2, CTTNBP2NL, TRIM36, PTPN11, ZNF84, CKAP2, RAB33B, ZHX1, TMCC1, SENP5, MAP4K5, RP11-514P8.7, ANKRD42, ESF1, UBQLN2,
GTF2IP4, NARS1, SLC25A46, SCRN1, FAR2P1, DCLRE1A, CYP1B1, CTD-2116N17.1, ANKRD34A, DDX46, CEP55, RABGAP1, PARG, MOB1B, PRMT3, PHF12, BICD2, BLOC1S6, PABIR2, TENT2, PCDHGA1, GAB1, TC2N, ZNF420, ZNF678,
RP11-50D9.1, PIK3CB, DCK, TLK1, AL161905.1, MIPOL1, AMPD3, ALKBH8, RUNDC3B, KMT2D, RPS6KA5, NBPF10, TMOD3, DCUN1D4, ABLIM1, RBM25, STAG3L2, DDX43, C5orf24, CFAP97, OBI1, IMPA1, ERGIC2, MYB, ATOSA,
REST, AIDA, KIF14, GALNT7, CNOT6, SINHCAF, ZBTB45P1, THAP6, BCL2L2, XPO7, TXNIP, SMG7, EXOC6B, UBE2F-SCLY, ZNF223, STAM2, AP5M1, ZBTB14, ARID4A, SLTM, NIPBL, NPAT, SLC25A24, OTUD6B, SMC6,
RP11-488L18.4, CHORDC1, CFAP206, PKD1P1, ARID1A, GOPC, USP27X, SPEN, CLINT1, AL022067.1, HMMR, RP11-619A10.1, E2F3, FAM111B, ZNF449, BAZ2A, CCAR1, RELL1, ZNG1F, WAC, CDK5R1, AC112497.1, JAK1, BTBD1, PRPF38B,
PRRC2C, PHF13, VAMP7, TCAF1P1, CCNG2, DMTF1, PLEKHA3, ARPP19, UPF2, TRAPPC6B, ZDHHC20, RAB23, RRN3, ABC14-864958H18.2, LIN52, ARHGAP11A, PRP4K, GATAD2B, SCML2, KLHL5, FAN1, USP45, CAP2, KLF13, FIGNL1,
MSH2, INPP1, MYO5C, TTC14, RHOBTB3, PPIL4, PDCD4, ARL5A, PCDHA11, STAG2, ZC3H7A, DEK, SRSF11, FANCM, NUTM2D, GTF2I, SMARCA2, HOMEZ, SMAD7, STK26, HERC2P3, ANKRD28, PPP3R1, FBXO5, YLPM1,
TRIM44, SRCAP, ANKRD26, SERAC1, PRH1-PRR4, SENP6, MEX3B, NBPF9, MAPK14, TBX6, ANKRD27, WASH5P, BLOC1S5-TXNDC5, BRIP1, FIGN, SP3, CIPC, TMEM263, RAB43, CORO7-PAM16, RAP2A, AL513122.2, THAP5, SENP7, MTPN,
MYO1B, GCOM1, ZMYND11, APOLD1, PNN, PPP4R3B, MFN1, TRIM56, STXBP3, SDAD1, BRCA1, SH3BGRL2, HIPK1, DDX42, AP3M1, ZNF37A, AFDN, CLOCK, STX7, ZZZ3, LRRFIP1, RALGAPA2, SHOX2, EIF4E, SNX4

Down-regulated or lower (250):
SAC3D1, DNPH1, CRB3, RGS16, TP53I13, ZDHHC12, EMC10, SPATA2L, CTB-102L5.4, HDDC3, AC110615.1, NUDT22, TMEM205, NMB, TIMP1, ATXN7L2, CARD19, CH17-264B6.4, ENDOG, MYDGF, ZNHIT2, GPAA1, LRPAP1, GAA, MRPL41,
SSR4, COX8A, CHLSN, MZT2A, UBE2SP1, BBC3, FMC1, TMEM54, CYB561D2, CCL2, UPK3BL1, RP1-34B20.21, BCL2L2-PABPN1, GTF2IP1, PLEKHF1, PWWP2B, ACOT8, TMUB1, NDUFB7, METRN, FKBP2, BCAT2, NAGLU, TEX264, NDUFA3,
PHLDA2, SWSAP1, JUND, TSLIG3C, SIVA1, FKBP8, POLD4, GADD45GIP1, CDKN1A, DNASE1L2, FOSL1, BGN, NFKBIL1, IGFBP7, TMEM161A, CST3, BBLN, RAD9A, JOSD2, STOML1, SNF8, RSPH9, CTSH, NINJ1, GAL,
CCDC167, MDM2, DPM3, SYTL1, KRT18P1, OSGIN1, LAMTOR4, COMMD4, H4C15, FDXR, LMF2, DUS3L, NDUFC2-KCTD14, AK1, EGFL7, EGR1, UBIAD1, TNFRSF18, CTD-2132N18.3, GADD45A, LRFN2, COMTD1, AC012314.2, AC012314.6, TRAF4,
RCBTB2, VASN, INHA, CHCHD5, H2AC25, TPRN, CRABP1, B3GAT3, P3H3, YJU2, NDUFA7, SLC39A3, SFN, FSCN3, RP11-425L10.1, CLDN3, AC012314.3, TSSC4, RP3-382I10.7, SIL1, SESN2, PAM16, KRT18P48, PCSK1N, PKMYT1,
RNF223, HBA2, WASHC1, MICALL2, NR1D1, FOLR1, ID3, PLK2, HAGHL, GSDMD, FXYD5, SCO2, ZNF20, SESN1, PHLDA3, EFNA1, RP11-196G11.1, BSCL2, SDF2L1, R3HCC1, PGLYRP2, PGAP3, GNB1L, SCAND1, DAPK3,
ANKRD39, SULT1A4, TMEM191C, CACFD1, RABAC1, GADD45G, AEN, A4GALT, BATF, APOA1, ZNF784, CSAG2, FAM174C, BCAM, MSRB2, ADIRF, LAGE3, COL18A1, SERTAD1, TMEM208, MICOS13, REC8, LRG1, CCN5, INKA2,
NAA38, SCLY, TRAPPC6A, ANKRD18B, CTC-260F20.3, KLF2, BAD, PYCARD, IER3, PPP1R14BP3, TRAPPC5, NICOL1, GDF15, KRT16, ARHGEF16, ALKBH7, EEFSEC, EIF3CL, CLDN9, YIF1B, TNFSF9, CHURC1-FNTB, OOEP, SIGIRR, VIM,
COL2A1, NPW, CTSF, UQCC2, INKA1, AGTRAP, FXYD3, DPP7, EDN2, RNASEK-C17orf49, ABHD14A-ACY1, AC012314.1, CDKN2A, H2AJ, NUDT14, RP11-108K14.8, ARMC5, AC012314.4, DNLZ, RPS2P48, GSN, ADM, PMM1, CYBA, SNX8,
EMID1, MCRIP2, LTBP3, H2AC19, CD320, BORCS8-MEF2B, LIF, PLA2G10, BTG2, ELF3, ARC, PLK3, RAMP1, CIAO3, CHCHD10, NR4A1, BLOC1S1, MPND, RP11-295K3.1, NUTM2A, CCDC85B, TSPAN4, AC012314.5, ARMCX7P, IER5

Study: GSE89367
